# Sildenafil_A-172

Organism: Homo sapiens
Source: Harmonizome dataset Tahoe Therapeutics Tahoe 100M Perturbation Atlas
Set type: drug perturbation
Association: gene-drug perturbation associations by differential expression of gene following drug perturbation
Measurement: gene expression by RNA-seq

Sildenafil perturbation in A-172 cell line (Tahoe Therapeutics)

Increased expression (100):
TRIO, KCNMA1, DCBLD2, ABCA1, NAV1, AUTS2, DST, PODXL, FNDC3B, FBXL7, AKT3, COL5A1, CDH13, SLC39A11, GLS2, NAV2, ATP13A3, CACNA2D3, AGAP1, PRELID2, FBN1, DIP2C, ADAMTS6, EGFR, UAP1,
KCNQ5, PALM2AKAP2, RUNX1, ANKRD11, HDAC9, SMYD3, HIVEP2, SEPTIN9, SLC5A3, MSN, MYH9, MACF1, APP, NCOR2, SPTAN1, FNIP1, GPC6, ANKRD36, NEK7, PBX3, TAOK1, SEMA5A, PICALM, SDK1, MDM2,
SOD2, MAP4K4, HIVEP3, YWHAQ, GLIS3, JMJD1C, ZC3HAV1, EFNA5, CYTH3, COPA, PLEC, SPAG9, TNIP1, SPTBN1, IGFN1, ARHGEF10, YEATS2, KLF7, SBF2, MTR, RNF144A, USP34, MPRIP, ATXN1, SP3,
NBAS, CRIM1, KDM6A, NR3C1, AHNAK2, CYLD, DYNC1H1, ZNF638, PRKCE, ADAM17, FSD1L, TENM3, FLNA, SH3RF1, MYOF, VEGFC, RPS6KA2, LHFPL2, JAZF1, DENND5A, FCHSD2, ZC3H11A, WDFY3, AFDN, DCLK2

Decreased expression (100):
- VIM (vimentin)
- TMSB10 (thymosin beta 10)
- MT2A (metallothionein 2A)
- GAPDH (glyceraldehyde-3-phosphate dehydrogenase)
- PTMA (prothymosin alpha)
- AKAP12 (A-kinase anchoring protein 12)
- CSTB (cystatin B)
- S100A10 (S100 calcium binding protein A10)
- HLA-B (major histocompatibility complex, class I, B)
- S100A6 (S100 calcium binding protein A6)
- B2M (beta-2-microglobulin)
- HSPA5 (heat shock protein family A (Hsp70) member 5)
- HSP90B1 (heat shock protein 90 beta family member 1)
- TPT1 (tumor protein, translationally-controlled 1)
- IFITM3 (interferon induced transmembrane protein 3)
- FTL (ferritin light chain)
- MARCKS (myristoylated alanine rich protein kinase C substrate)
- LMNA (lamin A/C)
- PLAT (plasminogen activator, tissue type)
- SERPINE1 (serpin family E member 1)
- NDRG1 (N-myc downstream regulated 1)
- SPARC (secreted protein acidic and cysteine rich)
- RPS6 (ribosomal protein S6)
- RPL12 (ribosomal protein L12)
- RPL23 (ribosomal protein L23)
- EIF1 (eukaryotic translation initiation factor 1)
- RPLP1 (ribosomal protein lateral stalk subunit P1)
- UBC (ubiquitin C)
- RPLP2 (ribosomal protein lateral stalk subunit P2)
- RPL35A (ribosomal protein L35a)
- IGFBP3 (insulin like growth factor binding protein 3)
- RPS8 (ribosomal protein S8)
- RPL28 (ribosomal protein L28)
- CALM1 (calmodulin 1)
- MT1X (metallothionein 1X)
- IFITM1 (interferon induced transmembrane protein 1)
- ZFP36L1 (ZFP36 like 1 zinc finger CCCH-type)
- RPL36 (ribosomal protein L36)
- STC1 (stanniocalcin 1)
- LGALS1 (galectin 1)
- RPS19 (ribosomal protein S19)
- RPL37A (ribosomal protein L37a)
- RPL34 (ribosomal protein L34)
- TMSB4X (thymosin beta 4 X-linked)
- FTH1 (ferritin heavy chain 1)
- RPS3 (ribosomal protein S3)
- RPL26 (ribosomal protein L26)
- CAVIN1 (caveolae associated protein 1)
- RPL19 (ribosomal protein L19)
- HSPB1 (heat shock protein family B (small) member 1)
- HLA-C (major histocompatibility complex, class I, C)
- RPL31 (ribosomal protein L31)
- GNAS (GNAS complex locus)
- S100A11 (S100 calcium binding protein A11)
- RPS24 (ribosomal protein S24)
- NUCKS1 (nuclear casein kinase and cyclin dependent kinase substrate 1)
- SLC38A1 (solute carrier family 38 member 1)
- MYADM (myeloid associated differentiation marker)
- SEC61G (SEC61 translocon subunit gamma)
- S100A9 (S100 calcium binding protein A9)
- SERPINE2 (serpin family E member 2)
- RPS27A (ribosomal protein S27a)
- RPL32 (ribosomal protein L32)
- IRF2BP2 (interferon regulatory factor 2 binding protein 2)
- ACTG1 (actin gamma 1)
- CD99 (CD99 molecule (Xg blood group))
- MYL12B (myosin light chain 12B)
- RPS13 (ribosomal protein S13)
- IFI6 (interferon alpha inducible protein 6)
- PFN1 (profilin 1)
- RPS14 (ribosomal protein S14)
- FAM162A (family with sequence similarity 162 member A)
- RPL35 (ribosomal protein L35)
- CALR (calreticulin)
- HNRNPH1 (heterogeneous nuclear ribonucleoprotein H1)
- ARPC2 (actin related protein 2/3 complex subunit 2)
- RPS27 (ribosomal protein S27)
- KLF6 (KLF transcription factor 6)
- RPS5 (ribosomal protein S5)
- TPI1 (triosephosphate isomerase 1)
- VDAC1 (voltage dependent anion channel 1)
- IER3 (immediate early response 3)
- CALM2 (calmodulin 2)
- COL1A2 (collagen type I alpha 2 chain)
- RPS21 (ribosomal protein S21)
- PSMA7 (proteasome 20S subunit alpha 7)
- RPS15 (ribosomal protein S15)
- SQSTM1 (sequestosome 1)
- RPL27A (ribosomal protein L27a)
- ISG15 (ISG15 ubiquitin like modifier)
- TAGLN2 (transgelin 2)
- SERF2 (small EDRK-rich factor 2)
- RPS23 (ribosomal protein S23)
- DIRAS3 (DIRAS family GTPase 3)
- RPL11 (ribosomal protein L11)
- ADM (adrenomedullin)
- S100A4 (S100 calcium binding protein A4)
- RPLP0 (ribosomal protein lateral stalk subunit P0)
- RPS11 (ribosomal protein S11)
- GARS1 (glycyl-tRNA synthetase 1)
